# CRCGN015_MCF10A.TP53.M_24H:G01

Organism: Homo sapiens
Source: Harmonizome dataset Carcinogenome Chemical Perturbation Carcinogenicity Signatures
Set type: small molecule perturbation
Association: gene-small molecule perturbation associations by differential expression of gene following small molecule perturbation
Measurement: gene expression by L1000 assay

nifedipine 100.97 um perturbation at 24 h in MCF10A.TP53.M (Carcinogenome)

Increased expression (78):
- PCK2 (phosphoenolpyruvate carboxykinase 2, mitochondrial)
- AGR2 (anterior gradient 2, protein disulphide isomerase family member)
- PYCR1 (pyrroline-5-carboxylate reductase 1)
- MTHFD2 (methylenetetrahydrofolate dehydrogenase (NADP+ dependent) 2, methenyltetrahydrofolate cyclohydrolase)
- AARS1 (alanyl-tRNA synthetase 1)
- ALAS1 (5'-aminolevulinate synthase 1)
- PHGDH (phosphoglycerate dehydrogenase)
- NUCB2 (nucleobindin 2)
- POLD4 (DNA polymerase delta 4, accessory subunit)
- ASNS (asparagine synthetase (glutamine-hydrolyzing))
- ABCC5 (ATP binding cassette subfamily C member 5)
- TCEA2 (transcription elongation factor A2)
- SNAP25 (synaptosome associated protein 25)
- SPAG4 (sperm associated antigen 4)
- ST3GAL5 (ST3 beta-galactoside alpha-2,3-sialyltransferase 5)
- TMEM109 (transmembrane protein 109)
- GARS1 (glycyl-tRNA synthetase 1)
- RBKS (ribokinase)
- PRAF2 (PRA1 domain family member 2)
- SLC1A4 (solute carrier family 1 member 4)
- HOXA5 (homeobox A5)
- MYC (MYC proto-oncogene, bHLH transcription factor)
- PNKP (polynucleotide kinase 3'-phosphatase)
- SKIC2 (SKI2 subunit of superkiller complex)
- NRIP1 (nuclear receptor interacting protein 1)
- GLRX (glutaredoxin)
- FHL2 (four and a half LIM domains 2)
- MYLK (myosin light chain kinase)
- GATA3 (GATA binding protein 3)
- STUB1 (STIP1 homology and U-box containing protein 1)
- DYNC1LI2 (dynein cytoplasmic 1 light intermediate chain 2)
- EIF4EBP1 (eukaryotic translation initiation factor 4E binding protein 1)
- SCCPDH (saccharopine dehydrogenase (putative))
- STAMBP (STAM binding protein)
- NIPSNAP1 (nipsnap homolog 1)
- ST6GALNAC2 (ST6 N-acetylgalactosaminide alpha-2,6-sialyltransferase 2)
- KDM5A (lysine demethylase 5A)
- IER3 (immediate early response 3)
- PSAT1 (phosphoserine aminotransferase 1)
- EDEM1 (ER degradation enhancing alpha-mannosidase like protein 1)
- GATA2 (GATA binding protein 2)
- CARMIL1 (capping protein regulator and myosin 1 linker 1)
- DUSP4 (dual specificity phosphatase 4)
- SETD5 (SET domain containing 5)
- CALU (calumenin)
- SLC35B1 (solute carrier family 35 member B1)
- CREB1 (cAMP responsive element binding protein 1)
- ID2 (inhibitor of DNA binding 2)
- SYT1 (synaptotagmin 1)
- YARS1 (tyrosyl-tRNA synthetase 1)
- ETFB (electron transfer flavoprotein subunit beta)
- AFTPH (aftiphilin)
- SLC2A10 (solute carrier family 2 member 10)
- LHPP (phospholysine phosphohistidine inorganic pyrophosphate phosphatase)
- BEX2 (brain expressed X-linked 2)
- TSKU (tsukushi, small leucine rich proteoglycan)
- GRB10 (growth factor receptor bound protein 10)
- GNAI1 (G protein subunit alpha i1)
- NAV3 (neuron navigator 3)
- LOC128125814 (uncharacterized LOC128125814)
- ATXN2 (ataxin 2)
- TCFL5 (transcription factor like 5)
- HDLBP (high density lipoprotein binding protein)
- NDUFAF3 (NADH:ubiquinone oxidoreductase complex assembly factor 3)
- EPRS1 (glutamyl-prolyl-tRNA synthetase 1)
- MARS1 (methionyl-tRNA synthetase 1)
- HMGA2 (high mobility group AT-hook 2)
- FYN (FYN proto-oncogene, Src family tyrosine kinase)
- XPOT (exportin for tRNA)
- LOC102724560 (cystathionine beta-synthase like)
- GLI3 (GLI family zinc finger 3)
- STMN2 (stathmin 2)
- ACADVL (acyl-CoA dehydrogenase very long chain)
- SLC26A2 (solute carrier family 26 member 2)
- CCDC85B (coiled-coil domain containing 85B)
- TRAK2 (trafficking kinesin protein 2)
- CDK5RAP3 (CDK5 regulatory subunit associated protein 3)
- VKORC1 (vitamin K epoxide reductase complex subunit 1)

Decreased expression (107):
- CCNB1 (cyclin B1)
- ANKRD10 (ankyrin repeat domain 10)
- HAT1 (histone acetyltransferase 1)
- CCNB2 (cyclin B2)
- ADRB2 (adrenoceptor beta 2)
- MRPS2 (mitochondrial ribosomal protein S2)
- DCK (deoxycytidine kinase)
- PUF60 (poly(U) binding splicing factor 60)
- STMN1 (stathmin 1)
- KIF20A (kinesin family member 20A)
- ACOT9 (acyl-CoA thioesterase 9)
- INSIG1 (insulin induced gene 1)
- KRT14 (keratin 14)
- HMG20B (high mobility group 20B)
- CDK1 (cyclin dependent kinase 1)
- LAP3 (leucine aminopeptidase 3)
- ADI1 (acireductone dioxygenase 1)
- CIAPIN1 (cytokine induced apoptosis inhibitor 1)
- PLK1 (polo like kinase 1)
- NSDHL (NAD(P) dependent 3-beta-hydroxysteroid dehydrogenase NSDHL)
- SCARB1 (scavenger receptor class B member 1)
- C1QBP (complement C1q binding protein)
- RBM34 (RNA binding motif protein 34)
- ERCC6L (ERCC excision repair 6 like DNA helicase)
- UBE3C (ubiquitin protein ligase E3C)
- ATF5 (activating transcription factor 5)
- PARPBP (PARP1 binding protein)
- AURKA (aurora kinase A)
- FASTKD5 (FASTK mitochondrial RNA regulator 5)
- PFN1 (profilin 1)
- NEK2 (NIMA related kinase 2)
- HMGCR (3-hydroxy-3-methylglutaryl-CoA reductase)
- POLR1F (RNA polymerase I subunit F)
- FPGS (folylpolyglutamate synthase)
- R3HCC1L (R3H domain and coiled-coil containing 1 like)
- CLPX (caseinolytic mitochondrial matrix peptidase chaperone subunit X)
- CCNF (cyclin F)
- YJU2 (YJU2 splicing factor homolog)
- SOAT2 (sterol O-acyltransferase 2)
- CYCS (cytochrome c, somatic)
- KIF14 (kinesin family member 14)
- MSMO1 (methylsterol monooxygenase 1)
- TXNDC9 (thioredoxin domain containing 9)
- DEPDC1 (DEP domain containing 1)
- GTF3C4 (general transcription factor IIIC subunit 4)
- POLR2I (RNA polymerase II subunit I)
- DNAJC15 (DnaJ heat shock protein family (Hsp40) member C15)
- GRWD1 (glutamate rich WD repeat containing 1)
- PSRC1 (proline and serine rich coiled-coil 1)
- NUSAP1 (nucleolar and spindle associated protein 1)
- ZNF35 (zinc finger protein 35)
- CCNA2 (cyclin A2)
- KIF4A (kinesin family member 4A)
- SAP30L (SAP30 like)
- SH3D19 (SH3 domain containing 19)
- DUSP11 (dual specificity phosphatase 11)
- MMADHC (metabolism of cobalamin associated D)
- TUBB4B (tubulin beta 4B class IVb)
- PAFAH1B2 (platelet activating factor acetylhydrolase 1b catalytic subunit 2)
- BIRC5 (baculoviral IAP repeat containing 5)
- UBE2C (ubiquitin conjugating enzyme E2 C)
- ARMH3 (armadillo like helical domain containing 3)
- NOTCH1 (notch receptor 1)
- FANCC (FA complementation group C)
- SMNDC1 (survival motor neuron domain containing 1)
- B3GNT2 (UDP-GlcNAc:betaGal beta-1,3-N-acetylglucosaminyltransferase 2)
- BCL7B (BAF chromatin remodeling complex subunit BCL7B)
- MRPL44 (mitochondrial ribosomal protein L44)
- YKT6 (YKT6 vesicular SNARE protein)
- MTMR12 (myotubularin related protein 12)
- KIF23 (kinesin family member 23)
- PTPN14 (protein tyrosine phosphatase non-receptor type 14)
- SLC25A12 (solute carrier family 25 member 12)
- CCDC198 (coiled-coil domain containing 198)
- SPC25 (SPC25 component of NDC80 kinetochore complex)
- DLGAP5 (DLG associated protein 5)
- ADGRE5 (adhesion G protein-coupled receptor E5)
- DBI (diazepam binding inhibitor, acyl-CoA binding protein)
- CDCA3 (cell division cycle associated 3)
- ARHGAP11A (Rho GTPase activating protein 11A)
- PDCL3 (phosducin like 3)
- INPP5E (inositol polyphosphate-5-phosphatase E)
- FLT4 (fms related receptor tyrosine kinase 4)
- GPR176 (G protein-coupled receptor 176)
- HMGCS1 (3-hydroxy-3-methylglutaryl-CoA synthase 1)
- PSMD5 (proteasome 26S subunit, non-ATPase 5)
- SGK1 (serum/glucocorticoid regulated kinase 1)
- CCN3 (cellular communication network factor 3)
- GJB5 (gap junction protein beta 5)
- RABL6 (RAB, member RAS oncogene family like 6)
- IRX4 (iroquois homeobox 4)
- MAPKAPK3 (MAPK activated protein kinase 3)
- GPD2 (glycerol-3-phosphate dehydrogenase 2)
- TNFRSF10D (TNF receptor superfamily member 10d)
- CENPI (centromere protein I)
- MCMBP (minichromosome maintenance complex binding protein)
- ARHGDIA (Rho GDP dissociation inhibitor alpha)
- PRR15L (proline rich 15 like)
- TPRA1 (transmembrane protein adipocyte associated 1)
- SLC61A1 (solute carrier family 61 member 1)
- FOXN2 (forkhead box N2)
- ADNP2 (ADNP homeobox 2)
- ACADL (acyl-CoA dehydrogenase long chain)
- PSIP1 (PC4 and SRSF1 interacting protein 1)
- OIP5 (Opa interacting protein 5)
- VCPIP1 (valosin containing protein interacting protein 1)
- DDX10 (DEAD-box helicase 10)
